MGS1490 Murine soleus age11to12mo v age2to3mo GSE33931
Mus musculus, Enrichr library SysMyo Muscle Gene Sets

Study: GSE33931
Set type: genes differentially expressed in disease samples or models against controls
Resource: http://sys-myo.rhcloud.com/

Down-regulated or lower (12):
Adamts8 Alpk3 Col11a1 Col4a1 Dct Dstn Hspa4l Mrps12 Pdgfrl Plekhf1 Postn Tm6sf1
